Gene set: CPC014 PHH 24H-BRD-U29336476-10.0
Species: Homo sapiens
Database: Enrichr library LINCS L1000 Chem Pert
Set type: genes differentially expressed after treatment with a drug or compound
Resource: https://clue.io/

Up-regulated or higher (24):
ADCY2, CD47, DECR2, DIPK2B, LDB3, MVB12B, MYO10, POLR1HASP, RBM6, ULK2, ZNF783, ZNF839, ZNF84, ZNF93, ZNHIT1, ZNHIT6, ZNRF4, ZP2, ZPBP, ZRSR2, ZSCAN12, ZSCAN16, ZYX, ZZEF1

Down-regulated or lower (30):
ABCG1, ANXA11, ASB4, ATP6V0E2, AUP1, BAZ1B, BDH2, CACNA1I, CAMSAP1, CXCR3, DBR1, DDX19A, DHRS2, EMX1, FAM120A, FUBP1, GNG5, HAGH, HIKESHI, METRN, MRPS16, PIN1, PKLR, PRB1, RACK1,
RAI14, SCRN1, STX1A, TICAM1, ZDHHC6
